# LKB1 HuH-28 knockdown GSE59855

Organism: Homo sapiens
Source: Enrichr library RNA-Seq Disease Gene and Drug Signatures from GEO
Set type: genes differentially expressed between conditions of a GEO RNA-seq study
Resource: http://www.ncbi.nlm.nih.gov/geo/

Up-regulated or higher (498):
SRM, RPL18A, PHLDB1, PYGB, FKBP1A, ACBD3, PTBP3, DDB1, LRP1, HM13, ALDH9A1, TGM2, TPM4, NREP, PRRC2B, CNN1, NME2, INHBA, RPL8, THY1, MET, CDC37, RPS15A, EIF4A3, SH3BGRL3,
CALB2, BASP1, LAPTM4B, EIF4G1, SLC6A6, B4GALT5, NUP155, RPS2, ICMT, CSE1L, HNRNPUL1, FSTL1, PVR, BSG, SLC41A1, PTPN1, HSPB1, ADAMTS12, HSP90AB1, PURB, GALNT10, PLOD1, TIMP1, NSA2, GNB1,
SEMA5A, SEZ6L2, PRDX6, FLNB, PRPS2, LAMTOR1, PGK1, LY6E, RPS15, SAR1B, RPSA, THBS2, DHX40, FGFR2, NPPB, RARRES2, ATP2A2, HACD2, HMGN2, HMGN1, PRNP, HIPK3, PTP4A1, FGFR1, MACF1,
ATP6V0E1, MFAP5, PRELID1, CD59, RPS10, PTPRF, RDX, LOX, IL6ST, IFITM3, RPS14, SGTA, TP53I11, ADAMTS2, MT2A, HNRNPK, CTAG2, RPL32, MXRA7, STAU1, ANKH, MYL12A, S100A11, RNF145, HNRNPD,
TUBB3, GNAI2, PRRC2C, LAMA5, ITGA6, ADGRB2, MFGE8, NIBAN2, BCL2L1, EDIL3, EEF2, RPL23, RHOBTB3, IDH2, CCDC80, DLGAP4, DDOST, KDELR1, ORMDL3, RPS27, WNT5A, KRT17, RPL37A, MT-ND1, TPM2,
CFL1, CCT2, TCP1, SMAD2, MYL6, UBA52, TGFBR1, FOXO3, DNMT1, SCN1B, PGAM1, PTPRG, SLC39A7, MT-ND2, MICAL2, ECE1, C1R, MT-CYB, ZFR, FSTL3, RPL19, SLC25A23, KPNB1, COLEC12, CDV3,
CD151, TLN1, BCAP31, RPL11, CLSTN2, PLXNB2, CITED2, RBM15B, COTL1, HS6ST1, CALM2, RC3H2, PTGFRN, YBX1, FKBP10, KRT18, GDI2, RPL26, TRAM2, ARFGAP1, PRKAR1A, CHST15, HIPK1, CPA4, MT-CO2,
RPL29, CCT8, PARK7, CDCP1, RPS5, SLC3A2, NRDC, DSTN, PRC1, SET, CD274, CAPNS1, SLC16A3, RPS21, CACNG7, CXCL14, JAK1, QSOX1, CLIC3, IQGAP1, EZR, TARS1, PGRMC2, TAGLN2, HSPA1B,
RPL23A, COL4A2, ALDH7A1, RPLP1, NELFB, GAPDH, HSPA1A, RPS13, PANK3, P4HA2, NFASC, LIMCH1, ANLN, FHL2, FKBP4, LPCAT1, RPL24, RPL27, MYL9, DBN1, DAP3, SUPT16H, PFN1, FASN, RPS3A,
RPLP0, MMP24, HNRNPA0, SERF2, MIF, ILK, RPL35A, MMP2, EMP2, EPHB2, MAPRE1, LGALS1, USP9X, MT-ND5, GAS6, RPS19, CDH2, ACTA2, SF3B3, ETF1, PRMT5, CAND1, ERGIC1, MT-ND6, RPL39,
SEC24A, OSGIN2, CEBPB, LSM14A, DHCR24, LGALS3BP, RPS4X, ITGA5, RPL7, NUAK1, CCT6A, CDH11, CTNNB1, UCP2, EIF5A, CTNND2, RAB2A, C1orf198, SYT11, RPL4, FBN1, RPS18, RPS24, MXRA5, SORT1,
RPL27A, SLC16A1, STC2, THBS3, NACC1, PRKCSH, MAGED1, ADIPOR1, RPS17, RPL6, RNPS1, BMP2, UHMK1, COL7A1, SCD, MT-ATP6, RPL36, AMPD2, STT3A, MCAM, CHPF, SEC63, SHISA5, EIF6, HSPD1,
PPP1CC, RUVBL2, MT-ND4, CORO1C, CADM3, TAGLN, COL5A1, PAPOLA, LMNB2, P4HB, NR2F2, ABCC4, CS, TUBB6, MYO1C, UBE2V1, FZD7, YWHAE, PRPS1, NUCLEOLIN, RPL18, DOCK9, SPOCK1, COL6A2, NEGR1,
GDI1, SAA1, ANKRD13A, HNRNPA1, NDC1, RPS6, MAVS, RPS27A, SERPINE2, HSP90AA1, PPIB, WDR1, AGPAT1, FADS3, RPL41, SURF4, CDIPT, RPS8, CSGALNACT1, RPS28, TSR1, PPDPF, PPP1R14B, GLO1, CLIC4,
LDHA, SERPINE1, MAGEA6, EEF1G, ZYX, CAVIN1, EEIG2, SS18, ILF3, LMCD1, DNAJB1, HIF1A, CLDND1, YWHAQ, PJA2, TEAD1, RPL5, COL1A1, CEMIP, SLC71A1, RPL7A, PRMT1, RPL12, PKM, BIN1,
MYADM, PAWR, CYB561A3, CASC3, RPS16, PTK7, RPL28, YES1, RPL31, QKI, FTSJ1, RPL30, RPL13, SHC1, RPL13A, GNAS, MT-CO1, TMED9, RPS11, SLC1A5, MRC2, PAFAH1B2, DIP2B, GJA1, MTATP6P1,
MTPN, COL12A1, MBOAT7, EHD2, P3H4, ADAM19, TTYH3, JUN, MTRNR2L12, SLC7A5, RRBP1, GPRC5B, ERLIN2, DDX3X, ESYT1, LAMP2, IGFBP5, ATP13A3, PTPN14, ALCAM, NACA, NT5DC2, CERCAM, BLTP2, CRTAP,
YWHAH, EPAS1, COL6A1, CLSTN1, ICAM1, RPL35, HAS3, RACK1, FAU, SLC2A4RG, TRIB2, MT-ND3, IGFBP4, ANXA8, IL32, SLC2A1, SERPINH1, ENO1, SEC61A1, ITGA11, SRGN, RPL17, GOLGA4, EIF3F, RPLP2,
SAA2, UGP2, ROBO1, HYOU1, TUBB, TSPYL1, MT-CO3, KRT8, PBX1, STMN3, ITGB5, TPI1, STAG2, CFB, CDC42EP3, RPL38, PIM1, TLE5, MED15, EGFR, PDGFRA, SARM1, AKT1S1, ENG, MVP,
RPS3, ANO10, PEA15, RPL23AP42, MPRIP, FARP1, CAPZB, TIMP3, RABL6, TXNDC5, EEF1D, MATN2, RPS7, MBNL2, TPBG, MSC, GPC6, SIRPA, SLC25A6, SH3GLB1, NOLC1, COL11A1, ALDOA

Down-regulated or lower (496):
ACTB, ACTG1, ACTN1, ACTN4, ADAM10, ADD1, ADD3, ADGRL2, AGPAT3, AHCYL1, AHNAK, AIFM1, AJUBA, AKIRIN1, AKR1B1, ANKRD1, ANO6, ANTXR1, ANXA1, ANXA2, AP2A1, AP2B1, AP2M1, AP3D1, ARF4,
ARFGEF2, ARHGAP35, ARHGAP42, ASB5, ASPH, ATL3, ATP1A1, ATP1B3, ATP5F1C, ATP6V1B2, ATP6V1C1, AURKA, AXL, B3GLCT, BAZ2A, BCAT1, BEX1, BLOC1S6, BPNT2, BTN3A2, BUB1, C3, C5orf22, C5orf24, CAB39,
CALR, CALU, CAMSAP2, CANX, CAP2, CAPRIN1, CAPZA1, CAST, CBX5, CCDC50, CCN1, CCNB1, CCPG1, CD164, CD2AP, CD46, CD47, CDC20, CDC42, CDC42BPB, CDK6, CEMIP2, CENPF, CFL2, CHD4,
CHI3L1, CKAP5, CKS2, CLINT1, CLIP1, CLTC, CMPK1, CNDP2, CNOT1, COL3A1, COL4A1, COL5A2, COPA, COPB2, CPD, CPOX, CRIM1, CTDSP2, CTNNA1, CTSD, CTSL, DCAF7, DCBLD2, DCTN4, DDAH1,
DDX17, DDX21, DEK, DEPDC1, DHFR, DIAPH1, DLGAP5, DMD, DNAJA1, DNAJC3, DNAJC5, DOCK1, DPY19L1, DPYSL3, DUSP3, DYNC1I2, EDEM1, EEF1A1, EFCAB14, EFNB2, EFR3A, EIF2AK1, EIF3C, EIF4A1, EIF4B,
EIF4G2, EIF5, ELL2, ENAH, ENC1, EPB41L3, EPG5, EPRS1, ERBIN, ESYT2, ETS1, EWSR1, F3, FAM168A, FAM20B, FBXO32, FERMT2, FLNA, FLOT1, FNDC3B, FRMD6, FTH1, FTL, FUBP1, FYTTD1,
G3BP1, G6PD, GAPVD1, GBE1, GCN1, GFPT1, GMFB, GNG12, GNPDA1, GNS, GOLM1, GOLM2, GPR107, GPR176, GPX1, GRB2, GREB1L, GRSF1, GSTM3, GXYLT1, H2AZ1, H3-3B, HDAC7, HDLBP, HECTD3,
HEG1, HINT1, HJURP, HK1, HLA-C, HMGCS1, HMMR, HNRNPA2B1, HNRNPA3, HNRNPF, HNRNPU, HP1BP3, HSD17B4, HSPA5, HSPA8, HSPA9, HTRA1, HYCC1, IARS1, IARS2, ID2, ID3, IGF2BP2, IGF2R, IL1RAP,
IL6, IL7R, ILF2, IRAK1, ITGA2, ITGA3, ITGAV, ITGB1, ITSN1, JPT2, KDELR2, KIF23, KIF2C, KIF3B, KIF5B, KIFC3, KIRREL1, KLHL5, KPNA2, KTN1, LACC1, LAMA4, LAMC1, LAMP1, LANCL1,
LARP4, LCP1, LEPROT, LMNB1, LNPEP, LRRC59, LRRK1, LTAP1, LUM, LYN, MACROH2A1, MAGT1, MAN2A1, MAP2K1, MAPK6, MARCKS, MAT2A, MAT2B, MATR3, MCCC2, MCL1, MCM4, MECP2, METAP2, MGAT4B,
MINK1, MKI67, MLEC, MLLT1, MMP1, MMP14, MOB1A, MOCS2, MORF4L1, MSN, MTMR12, MYH10, MYLK, MYOF, NAA50, NAP1L1, NARS1, NBR1, NCAPD2, NCAPG, NCOA4, NDST1, NFE2L2, NLN, NNMT,
NONO, NOTCH2, NQO1, NR1D2, NRAS, NSD2, NT5E, NUFIP2, NUMA1, NUS1, NUSAP1, OGFRL1, OPTN, PABPC1, PAFAH1B1, PAIP1, PAK2, PALLD, PALM2AKAP2, PAM, PAPSS2, PARP1, PCBP2, PDCD6IP, PDIA6,
PDS5A, PGD, PHB1, PHLDB2, PI4K2A, PIP5K1A, PLCB4, PLOD2, PLS3, PLSCR4, PNN, PNRC2, PPIP5K2, PPME1, PPP2R5D, PPP4R1, PRELID3B, PREP, PRKAA1, PRKAR2A, PRKDC, PRPF40A, PRSS23, PSIP1, PSMD11,
PSMD2, PTGS2, PTMA, PTP4A2, PTPRJ, PTPRM, PTTG1IP, QARS, RAB31, RAB7A, RAB8A, RACGAP1, RAD21, RAI14, RALBP1, RALGAPB, RARS1, RBBP4, RBFOX2, RBL2, RBMS1, RCN2, RFWD3, RGPD6, RHOA,
RHOU, RIMOC1, RNF10, RPA1, RPL10, RPL21, RPL7L1, RPRD1A, RTN3, RTN4, SAE1, SCARB2, SCCPDH, SCG5, SDCBP, SEC14L1, SEC22B, SEC23A, SEL1L, SERBP1, SERINC3, SERP1, SF3B2, SFXN1, SGPL1,
SKIC3, SKP1, SLC25A24, SLC26A2, SLC30A5, SLC35A5, SLC38A1, SLC38A2, SLC39A14, SLC44A1, SLC71A2, SLC7A11, SLC9A8, SMARCC1, SMC1A, SMC2, SMC4, SMCHD1, SMG5, SNAP23, SNRNP200, SOAT1, SOD2, SPART, SPCS3,
SPDL1, SPRYD3, SPTAN1, SQSTM1, SRPRB, SRRM2, SRSF6, SRXN1, SSR1, SSR3, ST13, STK11, STK24, STK38, STMN1, STRN4, STT3B, STX16, TAB3, TANC1, TAX1BP1, TBC1D5, TBC1D9, TBC1D9B, TENM3,
TES, TFDP1, TGFBR2, TGOLN2, TKT, TM9SF2, TM9SF4, TMBIM6, TMED10, TMED5, TMOD3, TMPO, TMSB10, TMSB4X, TMX1, TNFAIP2, TNFRSF12A, TNPO1, TNS3, TOP1, TOP2A, TOP2B, TPD52L2, TPM3, TPP1,
TPR, TPX2, TRIM16, TRIM16L, TRIM44, TRIM58, TRIP12, TSPYL4, TTL, TUBA1B, TXNRD1, TYMS, U2SURP, UBC, UBE2C, UBE4A, UBE4B, UBP1, UGCG, UTRN, VAMP7, VAPA, VAPB, VASN, VASP,
VAT1, VCAN, VCL, VCP, VDAC1, VIM, VMA21, VPS35, VSIR, VTI1B, WASF2, WASHC4, WWC2, XPO7, YAP1, YWHAZ, ZFP91, ZMYM4, ZNF106, ZNF395, ZNF664

Study: GSE59855
